# LASP1

Organism: Homo sapiens
Source: Harmonizome dataset CM4AI KOLF21J CRISPRi Gene Perturbation Atlas
Set type: gene perturbation
Association: gene-gene perturbation associations by differential expression of gene A following perturbation of gene B
Measurement: gene expression by RNA-seq

LIM and SH3 protein 1. This gene encodes a member of a subfamily of LIM proteins, characterized by a LIM motif and a domain of Src homology region 3, and also a member of the nebulin family of actin-binding proteins. The encoded protein is a cAMP and cGMP dependent signaling protein and binds to the actin cytoskeleton at extensions of the cell membrane. The encoded protein has been linked to metastatic breast cancer, hematopoetic tumors such as B-cell lymphomas, and colorectal cancer. [provided by RefSeq, Oct 2012] (NCBI Entrez Gene Database, 3927)

Increased expression (203):
PLEK2 PNMA6F CSTL1 RGS21 LYL1 FZD9 UGT1A8 PGBDF C6orf163 NTRK2 TARM1 ANKRD61 DMP1 TGM1 NUTM2D CIMIP3 TMT1B TGM3 SYCP1 CCNB3 CD6 LCE1C OR2A25 SLC22A16 OR8D4
PLVAP SBK3 CCDC116 COX4I2 SRMS ADGRE1 DUXB FOLR2 SIGLEC7 RSPO3 LIM2 SP7 GFI1 HAUS4 PTGFR PAX2 FOXR1 HBA1 SERPINA12 PLIN1 TRIM10 MAGEA2 RRAD EPB42 SKOR1
FFAR4 AVPR2 SCRT2 HAO2 BNC1 ACER1 SPI1 RHCE KRT80 CEACAM8 TFF2 CAVIN2 ANGPTL8 ANKRD42-DT REELD1 NHERF4 CFAP97D2 H2AC1 GARIN6 CATSPERZ LORICRIN DLST BDKRB2 SPATA25 TLR6
GOLGA7B ANXA13 LIX1 GASK1B WNT11 CLDN5 PCDHB11 C1QTNF1 FAM186A IMPG2 ZNF705D ARL14EPL MSGN1 RNF183 DLK2 SPDYC EGF REG4 ADAMTSL5 OTP POF1B SYNE3 AQP9 NANOGNB GLOD5
NOX1 MCM8 GABRR1 LCT ERICH2 LPAR5 OR3A1 KCNC2 CLEC7A KLHL6 NEUROG1 ZSCAN4 CLIC3 CCDC27 C2CD4B NCR3 LHX3 FOXS1 RBBP8NL SLC25A31 PHGR1 GPR149 KCNA5 PGR GDPD3
MCCD1 VWA3A P2RX3 KLK11 WBP2 TTC16 ITGB7 CLEC9A EPX PIK3C2G PRR29 CCDC166 CCDC83 TMPRSS12 PTGS1 OR52I2 MYOZ2 MYL2 IL17B NEUROD1 IRX4 PITX2 ANXA2R MS4A6A BTBD16
FGF6 FGF3 TTC36 TDRD9 POTEI BSX FITM1 GCM1 MT1H DPPA3 BFSP2 SLC26A9 TSPAN12 CMTM2 UNC93A FAM167B UPK3B KDM5A YIPF6 RAPGEF2 PEAK3 PRB4 KCNT1 RIPOR2 SIRAL1
CTDSPL2 MST1 PCNX2 ARFGAP1 BICD2 NRN1L STT3B MRPS2 BRCA2 SNX10 EBPL GINS3 TGFA CPLANE2 TRIM15 SRSF8 KCNH8 NBPF26 CRLF3 TFAM ERI2 RNF20 AOAH TMEM38A PPP1R15B
NUDT13 NANOS1 RABGAP1

Decreased expression (98):
ACAN, PLAC1, MRPL53, ADK, KCNK15, TECTA, TICAM1, MAG, C1QTNF2, ASB9, CPO, COMMD3, PLXNA4, MYO1G, SLC26A1, PIGZ, LASP1, P2RY2, LBP, PRODH, CAPN14, FABP12, DLX4, IGFLR1, SAPCD1,
SLC25A34, SPMIP11, F11, ALKAL1, GPR157, CPA2, PLET1, LCN2, RAD51AP2, MTFR1, IL4R, OR2F1, GRWD1, PRMT1, PPP1R36, ODF2, IKZF3, TTLL9, ZSCAN20, DOCK5, TNFSF11, CLTB, UTP6, MDFIC, NRDE2,
CR1L, MAMLD1, APOA1, ANKRD36B, BOLA1, ATP5IF1, SLC25A16, HDAC6, WWP1, CNOT6, FER, GRK6, TLE3, BCHE, SS18L1, TAB2, LSM10, RPS29, TMEM236, S100A2, SLC60A2, CHMP2A, ZXDB, ARHGDIA, RALGAPB,
ABCC4, C1QTNF3, MICAL3, TIAM1, BORCS8, FUCA2, ZNF254, RAB1B, HUWE1, CCDC117, CYP19A1, WDR83, SET, TUBB2B, ZC3H3, PRAF2, RAB5C, AMH, SLA2, ZNHIT6, NME5, CYP2C19, ARF3
